Gene set: BRD-A08003242_RHODOMYRTOXIN B_HA1E_6.0_h_10.0_um
Species: Homo sapiens
Database: Harmonizome dataset LINCS L1000 CMAP Signatures of Differentially Expressed Genes for Small Molecules
Set type: small molecule perturbation
Association: gene-small molecule associations by differential expression of gene following small molecule perturbation
Measurement: gene expression by L1000 assay

Increased expression (91):
1060P11.3, ADORA2B, ALDH2, ALOX5, ANKRD10, ASNS, CA1, CA12, CAPG, CD177, CD55, CEBPB, CLU, COCH, COPA, CST3, CTSH, CXCL13, DDIT4, DDX3Y, DLK1, DNAJB9, DUSP5, EIF1AY, FBN2,
GDF15, GLRX, GRIA2, HERPUD1, HES1, HK2, HMOX1, IFI30, IGFBP2, IGHD, IGHM, IGKC, IGKV1-5, IGKV3-20, IGKV4-1, IGL, IGLJ3, IGLV1-40, IGLV2-23, IL32, INSIG1, JAG1, JCHAIN, KDELR3, LAMA3,
LAMB3, LDLR, LIMA1, LYRM4, MTHFD2, MTMR11, MYO6, NAMPT, NIBAN1, NT5DC2, NUPR1, PBX1, PCK2, PDE4A, PDGFA, PHGDH, PHLDA2, PLA2G2A, PMAIP1, POU2AF1, PSAP, PSD3, PYCR1, RAB20, RAB31,
RBM47, RNMT, SEC63, SEL1L3, SLC38A1, SQSTM1, SRC, TIMP1, TLR4, TMEM158, TNFSF10, TRIB3, TXNIP, VEGFA, WARS1, ZBED2

Decreased expression (46):
- ADD3 (adducin 3)
- ALB (albumin)
- ASCL1 (achaete-scute family bHLH transcription factor 1)
- BAMBI (BMP and activin membrane bound inhibitor)
- BEX3 (brain expressed X-linked 3)
- CADM1 (cell adhesion molecule 1)
- CBR3 (carbonyl reductase 3)
- CDC42 (cell division cycle 42)
- CHMP6 (charged multivesicular body protein 6)
- CXCL12 (C-X-C motif chemokine ligand 12)
- CXCL14 (C-X-C motif chemokine ligand 14)
- CXCL8 (C-X-C motif chemokine ligand 8)
- DKK1 (dickkopf Wnt signaling pathway inhibitor 1)
- DLC1 (DLC1 Rho GTPase activating protein)
- DMAC2L (distal membrane arm assembly component 2 like)
- EDN1 (endothelin 1)
- EDNRB (endothelin receptor type B)
- EGF (epidermal growth factor)
- F2RL1 (F2R like trypsin receptor 1)
- FABP5 (fatty acid binding protein 5)
- GREM1 (gremlin 1, DAN family BMP antagonist)
- HACD2 (3-hydroxyacyl-CoA dehydratase 2)
- HAL (histidine ammonia-lyase)
- HOXC6 (homeobox C6)
- IFIT1 (interferon induced protein with tetratricopeptide repeats 1)
- LAPTM4B (lysosomal protein transmembrane 4 beta)
- MAN1A1 (mannosidase alpha class 1A member 1)
- MFAP3L (microfibril associated protein 3 like)
- MFAP5 (microfibril associated protein 5)
- MGAM (maltase-glucoamylase)
- MYO1B (myosin IB)
- NFKBIA (NFKB inhibitor alpha)
- PDGFD (platelet derived growth factor D)
- PLS3 (plastin 3)
- PPP2R1B (protein phosphatase 2 scaffold subunit Abeta)
- RCAN1 (regulator of calcineurin 1)
- RGS4 (regulator of G protein signaling 4)
- SRSF6 (serine and arginine rich splicing factor 6)
- SYNGR1 (synaptogyrin 1)
- TFAP2B (transcription factor AP-2 beta)
- TFPI2 (tissue factor pathway inhibitor 2)
- THBS1 (thrombospondin 1)
- THBS2 (thrombospondin 2)
- TUBA4A (tubulin alpha 4a)
- TYRP1 (tyrosinase related protein 1)
- UBE2E3 (ubiquitin conjugating enzyme E2 E3)
